Citalopram (hydrobromide)_PANC-1
Homo sapiens, Harmonizome dataset Tahoe Therapeutics Tahoe 100M Perturbation Atlas

Citalopram (hydrobromide) perturbation in PANC-1 cell line (Tahoe Therapeutics)

Set type: drug perturbation
Association: gene-drug perturbation associations by differential expression of gene following drug perturbation
Measurement: gene expression by RNA-seq

Increased expression (100):
ERRFI1, TBC1D8, PABPC1, TXNRD1, MED13L, VMP1, SMAD3, SUPT5H, ZFP36, PLEKHG2, EPAS1, MYH9, EEF2, FKBP5, GCNT2, UTRN, WWTR1, ARRDC3, JMJD1C, RERE, CSNK1A1, PITPNC1, SOD2, CRIM1, ARHGEF12,
ACTN4, AKAP13, BIRC2, APLP2, CARD18, NAMPT, ASAP1, FNDC3B, PTEN, HUWE1, STAT3, SAMD4B, ITGB5, WNK1, XPO1, ITGAV, EFNA5, BIRC3, YAP1, SLC38A2, ZNF780B, KTN1, ITGB1, DPY19L1, HNRNPA2B1,
IPO7, DSCAM, PTPN12, PDE3B, PCBP2, OGT, IL6ST, BCL2L1, ANGPTL4, PLEC, DNAH5, ARID1A, NFIA, GALNT1, HIPK3, TPM3, GPRC5A, NFE2L2, AKT2, SNX13, CCNL1, ATF6, EEF1A1, FOXO3, EGFR,
MKI67, TNRC6A, SEC14L1, ADGRG6, IGF2BP3, LDLRAD3, CENPF, SFPQ, NFE2L1, FGD4, SMYD3, ESYT2, ARHGAP26, HPCAL1, SEMA4B, GALNT2, NCKAP1, OGA, REV3L, ATP11B, MELK, CACNA1D, NRDC, ERBIN, ARHGAP29

Decreased expression (100):
RPS16, VIM, PTMA, GAPDH, HSP90B1, KCNMA1, HSPA5, TMSB10, RPL35A, FTL, VCL, ACTG1, UACA, SLC35F3, RPS3, RPLP1, S100A6, FBL, AHNAK, RPS8, THSD4, TRIO, TM4SF1, RPLP2, RPS24,
SQSTM1, RPL37A, RPS25, RPS12, RPLP0, ATG7, TPT1, SERPINE1, HSPG2, RPS27A, EEPD1, RPS5, HIVEP3, WSB1, RPL26, RPL12, HMGA1, HSP90AA1, HSP90AB1, NAV2, RPS17, EIF1, RPL27A, RPL11, TPM1,
RPL34, RNF220, INTS6, MYO10, RPL31, RPL38, GNB1, RPS13, LDHA, CANX, CAVIN1, PSMC4, UPP1, CTSD, RPS19, RPS21, MYL12A, EHBP1, LOC112694756, PTK2, TNS3, RPL9, P4HB, RPS10, LGALS1,
DRAP1, RPS6, HLA-B, RPL37, IFITM3, GOLGA4, RPL28, LMNA, RAB1A, EGR1, EXT1, RPL36, PKM, GNAS, PDGFB, RPS20, HDAC9, RPS29, RPS23, RPS14, EIF3K, COXFA4L3, MYO1E, H1-0, PDE10A
